BD-81-FB30_10uM
Homo sapiens, Harmonizome dataset NIBR DRUG-seq U2OS MoA Box Gene Expression Profiles

Dose=10uM (Novartis)

Set type: drug perturbation
Association: gene-drug perturbation associations by differential expression of gene following drug perturbation
Measurement: gene expression by RNA-seq

Increased expression (11):
- MYL12B (myosin light chain 12B)
- RNF181 (ring finger protein 181)
- RPS16 (ribosomal protein S16)
- RPL32 (ribosomal protein L32)
- IFI27L2 (interferon alpha inducible protein 27 like 2)
- PPDPF (pancreatic progenitor cell differentiation and proliferation factor)
- TNNT1 (troponin T1, slow skeletal type)
- RAPGEF1 (Rap guanine nucleotide exchange factor 1)
- MYL2 (myosin light chain 2)
- SF3B6 (splicing factor 3b subunit 6)
- ITGA3 (integrin subunit alpha 3)

Decreased expression (10):
- TPI1 (triosephosphate isomerase 1)
- JPT1 (Jupiter microtubule associated homolog 1)
- PRPF38A (pre-mRNA processing factor 38A)
- IVNS1ABP (influenza virus NS1A binding protein)
- VAMP7 (vesicle associated membrane protein 7)
- PPFIBP1 (PPFIB scaffold protein 1)
- ANAPC13 (anaphase promoting complex subunit 13)
- HAUS1 (HAUS augmin like complex subunit 1)
- FEN1 (flap structure-specific endonuclease 1)
- RPLP1 (ribosomal protein lateral stalk subunit P1)
